# 14d IPA

Organism: Rattus norvegicus
Source: Enrichr library TG GATES 2020
Set type: genes differentially expressed in rat or human cells and tissues after a compound
Resource: https://toxico.nibiohn.go.jp/english/

Genes (271):
Ccnb1, Hamp, Fam89a, Nectin2, Nox4, Cers6, Cisd2, Tnfrsf11b, Anxa3, Atp8a1, Poteml2, Alas2, Hykk, St6galnac3, Acsl5, Cxcl14, Ca2, GM13377, Acacb, Cyp3a18, Mafb, Nrip1, Inhba, Smim22, Plscr1,
Trim36, Cfd, Cyp1a2, Smpd3, Ggt1, Iah1, Ccnd1, Slc25a25, Eri2, Wfdc21, Rsad2, Hao2, ALDR5, Loxl2, Rdh5, Sult2a6, Laptm5, Tnfsf13, Esr1, Rchy1, Rhd, Mdh1, Gadd45g, Ubn1, Slc48a1,
Sesn2, Prc1, Pepd, Msh3, Myo7b, Rab11a, Cav2, Rgs5, Slc38a3, Pde4b, Csad, Iglc1, Dact1, Mkrn1, Mup4l1, Obp3, Bmpr2, Plekhf1, Ca3, Slc4a1, Aif1, Slc22a30, Cyp2d4, Slc22a25, Hmox1,
Spc25, Ero1b, Wipi1, Gpam, Foxp1, Cish, Arl6ip1, Naprt, Ddhd1, Kcnj15, Ankrd44, Apon, Mpzl2, Ugt2b34l1, Abcb1a, Pdk1, Pter, Ppp2r1b, Prss32, Fcna, Trim24, Acsm5, Nim1k, Map7d1, Sorl1,
Pla2g2a, Irf2bpl, Cd74, Hpgds, Igfals, Slc27a5, Slc10a2, Vopp1, Polr1e, Golph3l, Acsf2, Rtn4, Cdc25b, Fads2, Echdc1, Aldh1a1, Srd5a1, Scrn1, Map4k4, Por, Gpnmb, Abcc9, Acss2, Hsd11b1, Lepr,
Rgs16, Pou6f1, Cdca3, Crem, Cyp8b1, Tm7sf2, Dusp1, Cyp1a1, Slc8a1, Lox, Fmo5, Akr1b7, Nucb2, Sema3c, Lrrc8d, Coa5, Siglecf, Igfbp2, RT1-Da, Bpgm, Gucy1b2, Fahd1, Zdhhc23, Fgf1, Sh3yl1,
Fabp5, Cd5l, Hemgn, Fbxo46, Arhgef26, Cd52, LOC102556004, Omd, Rnf31, Net1, Irs3, Slc16a10, Cib2, Plekhb1, Serpina7, Gata4, Acsm2, Xiap, RPS4L, Rbm38, Arl11, Phtf1, Ddah1, Alox15, Abcc3,
Cd300a, Pla2g4a, Plau, Prlr, Gsta3, Spsb4, Itgal, Ctsz, Exph5, Gck, Olr59, Nrep, Hbb-b1, RT1-Db1, Nr0b2, Mx2, Smc2, R3hdm2, Cdkn2c, Parp12, Cyb5b, Pld1, IGHM, Pabpc1l2a, Tppp,
Gbp7, Il7r, Klrg1, Serf1, Tob2, Gas6, C2h4orf46, Hspa4l, Thrsp, Lgals3, Pctp, Plaat3, Aldh1a7, Sgk1, Pla1a, Tyrobp, Il33, Clic2, Cenpk, Tmem144, Slc13a4, Abtb3, Hdac2, Csrp1, Cimap1b,
St8sia1, Thoc5, Me1, S100a9, Cdc20, Dab1, Tle1, Ctsd, Slc46a1, Cemip, Lysmd4, Efna5, Ybx3, Tmcc2, Uba7, Cavin3, Aqp11, Chd1l, Vangl1, Cd200r1l, Arpp19, Crym, Mgarp, Lrp11, Ugt2b34,
Spry1, Mrps33, Fndc4, Tmem252, Ca7, St6galnac4, Slc22a8, Cd163, Skil, Rasgef1b, Ier2, Ahsp, Elovl6, Stac3, Jun, Nedd9, Jchain, RT1-Ba, Irx1, H6pd, Cmtm6
